LJP006 BT20 24H-XMD-1150-3.33
Homo sapiens, Enrichr library LINCS L1000 Chem Pert

Set type: genes differentially expressed after treatment with a drug or compound
Resource: https://clue.io/

Up-regulated or higher (68):
TMEM14A LEF1 ITPR1 LBH ENPP2 SCGB1D2 H2BC12L COL6A3 PRF1 RBP1 FYN CLIC4 EIF1AY SPDEF SYBU KRT15 CLU HP MAN2A1 AGR2 RAD51C MUC5B A2M ROBO1 CSRP2
H2BC5 TFF1 FOLR1 C1orf115 GEM TBX3 EPHX2 ENO2 CHI3L1 LTF DSP GSTA4 MAP1B TFF3 HS2ST1 GRWD1 RHOA TGFBR3 ACTA2 OPN3 RPS4Y1 CDKN2A RHOB KCNK3 TSPAN13
MARCKSL1 CNR1 SELENOP TMEM158 MEIS2 MATN2 DDX3Y INSIG1 EFNB2 PTN PRAF2 SCGB2A2 H2BC12 HLA-DRA NT5DC2 SELENBP1 SCARB1 MLPH

Down-regulated or lower (38):
ABLIM1 ADGRG6 ANXA3 AREG ATF5 BACE2 CIAPIN1 CILP CNIH4 CRYBG1 FN1 IGF2BP3 IGFBP7 KCNJ16 LDHB LRRFIP1 LSM5 LXN MBOAT7 PDIA3 PLAAT3 PROM1 PSMB10 PTMA SEMA3C
SIRPA SLC16A5 SLC1A4 SLC35F2 SPOCK1 TBL1XR1 TES TFPI2 THBS1 UPP1 VCAN VDAC1 XIST
